Organism: Homo sapiens
Source: Enrichr library LINCS L1000 Chem Pert
Set type: genes differentially expressed after treatment with a drug or compound
Resource: https://clue.io/

Up-regulated or higher (27):
ABHD4, ANKRD28, APOD, ARID5B, CD9, CHI3L1, DEPP1, ENTPD4, H1-2, H3C10, IGFBP2, MAGEA12, MAGEA3, MAGEA6, NEDD9, PEG10, PMAIP1, PRKCA, SERPINA1, SERPING1, SOX4, SPOCK1, THBS2, TUSC3, TXNIP,
VCAN, VTCN1

Down-regulated or lower (24):
- ACP5 (acid phosphatase 5, tartrate resistant)
- CD24 (CD24 molecule)
- DLD (dihydrolipoamide dehydrogenase)
- DUSP4 (dual specificity phosphatase 4)
- EGR2 (early growth response 2)
- EGR3 (early growth response 3)
- FABP5 (fatty acid binding protein 5)
- FOSL1 (FOS like 1, AP-1 transcription factor subunit)
- ID1 (inhibitor of DNA binding 1)
- JPT1 (Jupiter microtubule associated homolog 1)
- MAT2A (methionine adenosyltransferase 2A)
- MGLL (monoglyceride lipase)
- NCK1 (NCK adaptor protein 1)
- NDN (necdin, MAGE family member)
- OLFML2B (olfactomedin like 2B)
- PHLDA1 (pleckstrin homology like domain family A member 1)
- PHLDA2 (pleckstrin homology like domain family A member 2)
- RBP1 (retinol binding protein 1)
- RNASE1 (ribonuclease A family member 1, pancreatic)
- S100P (S100 calcium binding protein P)
- SLC43A3 (solute carrier family 43 member 3)
- SOX9 (SRY-box transcription factor 9)
- TM4SF1 (transmembrane 4 L six family member 1)
- TSPAN8 (tetraspanin 8)

Gene list: LJP006 BT20 3H-GSK-1059615-10
